CISH
Homo sapiens, Harmonizome dataset CM4AI KOLF21J CRISPRi Gene Perturbation Atlas

cytokine inducible SH2-containing protein. The protein encoded by this gene contains a SH2 domain and a SOCS box domain. The protein thus belongs to the cytokine-induced STAT inhibitor (CIS), also known as suppressor of cytokine signaling (SOCS) or STAT-induced STAT inhibitor (SSI), protein family. CIS family members are known to be cytokine-inducible negative regulators of cytokine signaling. The expression of this gene can be induced by IL2, IL3, GM-CSF and EPO in hematopoietic cells. Proteasome-mediated degradation of this protein has been shown to be involved in the inactivation of the erythropoietin receptor. Multiple transcript variants encoding different isoforms have been found for this gene. [provided by RefSeq, Aug 2008] (NCBI Entrez Gene Database, 1154)

Set type: gene perturbation
Association: gene-gene perturbation associations by differential expression of gene A following perturbation of gene B
Measurement: gene expression by RNA-seq

Increased expression (257):
PCDHB10, FOXA2, UNC13C, LIMA1, SLC25A45, SH2D6, TMEM191B, GJB3, GJB1, KCNJ2, OLIG1, NFAM1, SCNN1G, TEX13A, CD200R1L, GDA, PCDHA8, RLBP1, LBHD1, FPR1, NTRK1, SRL, HRH1, PDE6C, GPR162,
SLC26A7, CELF3, ASPA, TNFSF13, TAL1, NPIPA7, NPIPA5, LRRC63, MUC22, CRYGB, TAS2R19, HLA-DPA1, KISS1R, ATP1A4, ETV2, SERTM1, GPAT2, LRRIQ4, TAF1B, ARHGEF15, BRINP2, SUSD2, GCKR, ARSI, BAAT,
MGARP, LRRC10B, RGPD4, RGPD3, OXCT2, KCNE1, CYP4A22, PANX2, ACKR5, ALPG, CCDC9B, PHF24, IRAG2, DEFB108B, GBP2, TNFRSF11B, EFNB1, MGAT4D, DNAAF1, FIMP1, ASPNAT, CCDC163, CFAP157, LOC114841035, SMIM32,
NPIPA6, LOC122526780, CD8B2, CTXND1, H3-7, JHY, CFAP97D1, SOFU1, MPIG6B, ERFE, MLN, CREBBP, C1QTNF9B, PRDM6, SDR16C5, GDF9, STARD6, PTH, BLNK, CLDN23, ANKRD28, CREB3L3, MYH13, TMEM235, ACTA1,
PARVG, GATA1, LMNTD1, TMPRSS6, TMPRSS3, KLB, IQCF1, NBPF11, NHLH1, DGCR6L, FCMR, LY6H, REP15, ZNF705D, ITK, RNASE1, MORC1, DGCR6, LRRIQ3, JAK3, ADAM2, OAZ3, TMEM204, AKNAD1, ALDH3B1,
C22orf42, DRD3, EVPLL, HCRT, HSD17B13, CDC20B, APOH, APOB, RPA4, GAL3ST2, PALMD, LRRC43, ALPK1, TMEM132E, MRLN, SMKR1, EDN3, P2RY13, TAT, TEX19, CCNI2, MSMP, KCNA3, KCNA5, KCNA7,
FAM151A, CXorf58, CCDC78, SNAP91, VMO1, CCDC170, SLC22A31, IDI2, PRTN3, P2RX6, EMILIN1, CATIP, SAMD5, VSTM1, LY96, PIP, MORN5, TPTE2, INSM1, GPR63, GSDMA, RNASEL, IL37, KCTD4, LRRC56,
RGPD5, OTOGL, HTR4, FOXP3, OR2H2, KCNK15, DNAH8, PC, IL23A, CYSRT1, SNAI2, SPDEF, WFDC13, PITX2, GRAPL, ICAM4, POPDC2, OR56B1, ABCA10, BOLL, SUN3, RORC, ZXDB, FUT3, TMEM59,
MPZL2, CYBB, DEFB134, PLA2G4D, CAPZB, STAG3, NBEAL2, TRAM1L1, MYH2, CCP110, FAM199X, NUMB, RGPD1, CCDC110, ZC3HC1, MYO16, DEUP1, ZNF541, SASH1, RTKN2, GGACT, MCOLN3, PTGR3, POLH, RAB32,
NDUFA5, MFSD11, PIAS2, SLC9B2, CCDC154, SNX32, OSBPL10, DBR1, SLC8B1, GTF2H4, RFT1, EPB41L4A, NCAPD2, LAMP1, TTC38, COX18, TAMM41, RSKR, GOSR2, ARMCX4, NSA2, ADCY8, MPV17L, RAI14, PDCD2,
GNB4, PRR3, CENPI, GFM1, TGFBR1, DNMT1, ILF2

Decreased expression (95):
SMIM30 EHHADH ZNF554 DPPA5 TPCN2 TP53TG5 STAP1 SET EBI3 ZC2HC1B ISLR2 TMEM171 ZNF319 IQCC CASP3 H4C13 AHNAK2 RDH5 ATP4A CNTFR IL31RA AMBP BIK NPPC IGFL4
UNC13D PKD1L1 GTF3A SRRM5 KLF5 CD247 CPEB2 SV2B CALHM2 TMED6 STRN4 SCT PDE11A DLEC1 CRHR1 SOD3 GPR27 SUPT16H ITPRIP RBIS EIF4EBP1 S100A16 PRDX1 CYB5B EEF1D
TICRR SRP14 WBP1 RBM34 LTBR SEMA3C SPR SESN1 ZNF286A MTRF1 ASIP COL2A1 BICD1 ESCO2 MYT1 RBKS ZNF764 PDGFRL ATP12A ZSCAN20 MRPL30 PIK3C3 NSFL1C CD276 EIF3K
FTL MRPS14 TCEA2 ATP5F1C MRPS10 TPT1 PAPPA2 FAM168B VANGL1 NAPRT DNAI3 EIF3L ARHGAP27 NREP ADGRA3 SRSF9 DAAM2 GNAI2 CACNB4 ADD1
